CPC013 MCF7 6H-hy-11008-10.0
Homo sapiens, Enrichr library LINCS L1000 Chem Pert

Set type: genes differentially expressed after treatment with a drug or compound
Resource: https://clue.io/

Up-regulated or higher (3):
ADH5 CRY2 GNG5

Down-regulated or lower (4):
- B3GNT1
- CASP6 (caspase 6)
- HNRNPDL (heterogeneous nuclear ribonucleoprotein D like)
- TUBB6 (tubulin beta 6 class V)
